Organism: Rattus norvegicus
Source: Enrichr library TG GATES 2020
Set type: genes differentially expressed in rat or human cells and tissues after a compound
Resource: https://toxico.nibiohn.go.jp/english/

Genes (837):
6430548M08Rikl, Aamdc, Aamp, Aass, Abcb1a, Abhd13, Abhd5, Abhd6, Abi3, Abtb1, Abtb3, Acad10, Acbd4, Ackr5, Aco2, Acot12, Actn1, Adamts7, Adck5, Adh1c, Adh4, Adra1b, Aif1, Ak6, Alad,
Alkbh1, Amacr, Amigo3, Amotl2, Ankrd46, Anks1a, Anks4b, Anxa3, Ap1s2, Ap3s1, Apbb2, Api5, Apobec1, Apol7a, Aqp8, Arb2a, Por, Arhgap42, Arpp19, Arrdc3, Arrdc4, Asb5, Asf1a, Asl, Aspg,
Asph, Atp11c, Atp1b1, Atrn, Atrx, Avpr1a, Bbs2, BCL2A1A, Bcl2l1, Bcl2l11, Bdh1, Bkgd, Bloc1s2, Bmal1, Bmf, Bop1, Bphl, Bri3, Btbd2, Btg3, C11h21orf91, C13h1orf115, C15h14orf93, C17h5orf24, C1h19orf12,
C1h6orf120, C1qa, C4h2orf68, C5h1orf210, Ca14, Cant1, Capg, Card10, Carhsp1, Cav2, Cavin3, Cbx1, Cby1, Ccdc86, Ccl6, Ccndbp1, Ccnf, Ccng2, Ccnyl1, Cct8, Cd300c2, Cd37, Cd38, Cd44, Cd53,
Cd83, Cdadc1, Cdc37l1, Cdc42ep4, Cdip1, Cdkn1a, Cebpz, Cemip, Cenpv, Cers6, Cfd, Cflar, Cggbp1, Cgn, Chac2, Chka, Chmp1b, Chmp4c, Chordc1, Chpf2, Chtf8, Ciapin1, Cklf, Cks1b, Cks2,
Cldn3, Clec4a1, Clk4, Clock, Clpx, Cnn3, Cobl, Cog4, Cotl1, Cpap, Cr1l, Crebrf, Crebzf, Crem, Csgalnact1, Cstf2t, Ctdsp1, Ctps1, Ctsl, Cux2, Cxcl12, Cxxc1, Cyb561a3, Cyba, Cyfip2,
Cyp1a2, Cyp3a23-3a1, Cyp3a9, Cyp4a8, Dapk1, Dapk2, Dbp, Dbr1, Dcaf6, Dclre1a, Dcun1d2, Dcun1d4, Ddb2, Ddx17, Ddx39a, Ddx5, Deptor, Desi2, Dgkz, Dhdds, Dhrs3, Dipk1a, Dixdc1, Dlgap1, Dmac2l,
Dnaja1, Dnajb11, Dnajb2, Dock10, Dpysl2, Dram1, Dstl1, Dusp6, Ech1, Echdc3, Eef2k, Egr1, Ehmt2, Eif4b, Eif4e3, Eif4ebp1, Elf2, Emc6, Enc1, Enpp2, Eny2, Epb41l1, Erlin1, Etf1, Etfbkmt,
Etfrf1, Evi5, Evl, Extl1, Fabp12, Fabp7, Fads2, Fam114a1, Fam120b, Fam149a, Fam204a, Fam89a, Fam8a1, Fan1, Fastkd2, Fbxl6, Fbxo30, Fbxo46, Fbxo8, Fbxo9, Fcer1g, Fcgr3a, Fchsd2, Fcna, Fdft1,
Fdx2, Fgr, Fitm2, Fkbp4, Flad1, Flot1, Flvcr2, Fmo1, Fmo4, Fn3k, Fndc4, Folr2, Foxred1, Frk, Fxyd2, Fyb1, Fyco1, G3bp2, Gabarapl1, Gadd45a, Gadd45b, Galm, Gas5, Gask1b, Gbp2,
Gbp7, Gck, Gclm, Ggct, Ggta1, Ghitm, Ghrl, Gkap1, Gle1, Glrx, Glt8d1, Glyat, Glyctk, GM20498, Gmps, Gne, Gnl2, Golm1, Got1, Gpatch4, Gpd1l, Gpd2, Gphn, Gpr68, Gprc5c,
Gpt2, Gramd2b, Grb7, Grk5, Gsap, Gsto1, Gtf2i, Gucd1, Gyg1, Gzma, H2AW, H6pd, Hacd3, Hamp, Hao2, Hck, Hdac11, Herc3, Herpud2, Hes6, Hint3, Hmox1, Hnf1a, Hnrnpd, Hnrnpdl,
Hnrnpll, Homer1, Hpgds, Hsd17b2, Hsdl2, Hspa13, Hsph1, Icam2, Id3, Id4, Ifgga2l1, IFI211, Ifi35, Ifit2, Ift25, Igip, Igtp, Il10rb, Il17ra, Il1r1, Il33, Il6r, Impa2, Impact, Insig2,
Ip6k2, Iqgap1, Irf1, Irf2bp2, Irf6, Irf9, Irx1, Islr, Isoc2a, Itga7, Itgb5, Itpr1, Ivns1abp, Kank1, Kank2, Kat14, Kat2b, Kctd5, Khnyn, Kif13a, Kif16b, Kif21a, Klf12, Klf15, Klhl7,
Kmo, Kras, Krt18, Krt6c, Krt79, Kyat1, Lama3, Lap3, Large1, Lcp1, Lcp2, Ldaf1, Leprot, Lgals9, Lgr4, Lgsn, Lilra5, Limk2, Lmnb1, LOC100366216, LOC100909491, LOC100910424, LOC100910973, LOC100911627, LOC102546432,
LOC102547700, LOC102549726, LOC102550246, LOC102554026, LOC102555928, Lpin2, Lrat, Lrig3, Lrp11, Lrrc59, Lrrfip1, Lst1, Ltv1, Luc7l1, Lurap1l, Ly6al, Lyst, Mab21l3, Macir, Magi3, Man1a2, Manf, Map2k6, Mapkapk2, Mbnl2,
Mbnl3, Mbp, Mcm10, Mcts2, Mdfic, Mdh1, Mdm2, Me1, Med23, Med31, Meis2, Meox2, Mest, METTL7A1, Mgat2, Mgat4b, Mgll, Mims2, Mink1, Mkks, Mknk2, Mmgt1, Mpg, Mpzl2, Mrpl47,
Mrps2, Ms4a6a, Msh2, Mta1, Mtch2, MTERF1A, Mtmr7, Mtrf1l, Mturn, Mvd, Mx1, Myadm, Dtnb, Myo18a, Myo1b, Myo5b, Naa60, Nadk2, Nagpa, Nat8, Nat8f4, Nat8f5, Ncald, Ncdn, Ndufaf4,
Neu2, Nfrkb, Nherf1, Nipsnap3b, Nlk, Nmrk1, Nnmt, Noc2l, Nop58, Slc66a1, Slc66a2, Nploc4, Nprl2, Nqo1, Nr0b2, Nr1d2, Nr1i3, Nrep, Nrros, Nsdhl, Nus1, Ogt, Olr59, Onecut2, Opcml,
Orai1, Osbpl11, P2rx7, P2ry14, P2ry2, P4ha1, P4ha2, Pabpc1l2a, Pacsin2, Pak1ip1, Palm2akap2, Pals2, Papola, Paqr7, Parl, Parp1, Pcbd2, Pcbp4, Pcmtd2, Pcnx4, Pdcd4, Pde3b, Pdhb, Pdlim1, Pdp2,
Peli2, Per2, Pex16, Pgap2, Phb2, Phf14, Phf7, Phkb, Phlda3, Phtf1, Phtf2, Pilra, Pinx1, Pkdcc, Pkp4, Pla2g12a, Pla2g4a, Plaa, Plau, Plekhb1, Plekhf1, Plekhm1, Plin2, Pmepa1, Pnck,
Pno1, Pnpla3, Pold3, Polg2, Polr1f, Poteml2, Ppcs, Ppfibp2, Ppid, Ppif, Ppig, Ppm1b, Ppm1k, Ppp1r12a, Ppp1r26, Ppp1r3b, Ppp2r1b, Ppp2r5c, Ppp2r5e, Ppp4r2, Prcd, Prelid2, Prkab1, Prkcel1, Prkd3,
Prkra, Prmt2ip, Prps1, Prxl2c, Psd3, Psip1, Psma1, Psmc5, Psmc6, Psmd12, Psmd14, Psmd5, Psmd9, Psmg2, Pspc1, Ptdss2, Ptger3, Ptgr1, Ptgs1, Ptk7, Ptpn21, Ptpn6, Pum2, Pxdc1, Pycard,
R3hdm2, Rab11fip3, Rab22a, Rab40b, Rab4a, Rabgap1, Rac2, Rad17, Raf1, Ralgps2, Ranbp17, Rarres1, Rasgef1b, Rasl10a, Rb1, Rbks, RBM12B1, Rbm47, Rbmxl1, Rbp1, Reps2, Rexo4, RGD1559600, Rhobtb1, Rhoc,
Rhof, Rif1, Rint1, Riok3, Rita1, Rnase4, Rnf103, Rnf125, Rnf139, Rnf141, Rnf170, Rnf39, Rnls, Rnpc3, Rprd1a, Rps6ka3, Rpusd4, Rraga, Rrp12, RT1-S3, Rufy3, Rusc2, S100pbp, Sash1, Sbk1,
Scaf8, Scap, Scfd1, Scn1b, Scnn1a, Sdc1, Sdr39u1, Sec22b, Senp2, Senp7, Serpinb9, Serpinh1, Sfxn5, Sh2d4a, Sh3bgrl2, Sh3bgrl3, Sh3bp5, Sh3d19, Sh3rf1, Shb, Shc1, Shf, Shpk, Simc1, Skap2,
Slc11a2, Slc13a4, Slc15a4, Slc16a1, Slc16a10, Slc16a6, Slc17a2, Slc19a2, Slc1a2, Slc22a23, Slc22a30, Slc22a4, Slc25a12, Slc25a15, Slc25a23, Slc25a28, Slc25a44, Slc25a45, Slc35b1, Slc35b3, Slc35b4, Slc3a2, Slc41a3, Slc46a3, Slc6a6,
Slc6a9, Slco1a4, Slco1b2, Slco2b1, Slfn5, Smagp, Smc6, Smim1, Smim26, Smlr1, Smn1, Smoc1, Snap23, Snx16, Snx25, Socs2, Sorbs3, Sord, Sos1, Sox17, Sox4, Spata2L, Sphk2, Spice1, Spsb1,
Sptssa, Srsf2, Srxn1, St3gal6, St6galnac4, St8sia3, Stac3, Stat1, Steap4, Stn1, Sult1c2a, SUPT3, Surf4, Swt1, Synj2, Tardbp, Tbc1d15, Tbc1d2b, Tbc1d31, Tbcc, Tbkbp1, Tbrg4, Tc2n, Tcea3, Tceal9,
Tef, Tex2, Tfrc, Tgfbi, Tgfbrap1, Them4, Thnsl1, Timm17a, Timm21, Timm9, Tkt, Tlcd1, Tle2, Tmcc3, Tmco6, Tmed9, Tmem106c, Tmem127, Tmem135, Tmem140, Tmem150a, Tmem161b, Tmem163, Tmem218, Tmem231,
Tmem47, Tmem50b, Tmem98, Tmpo, Tmprss2, Tnfaip1, Tomm20, Tor1aip2, Tor3a, Tppp, Traf6, Trim25, Trim26, TRIM34B, Trmt1l, Trmt6, Trmt61a, Trub1, Tsc22d1, Tsc22d3, Tsen2, Tshz1, Tsku, Ttc1, Ttc3,
Tuba4a, Tubb2a, Tubb4b, Tubb5, Tut4, Txndc11, Txnrd1, Tyk2, Tyrobp, Tyw1, U2af1, Uap1l1, Uba5, Ube2d1, Ubxn4, Ufd1, Ufl1, Uggt1, Ugp2, Ugt2b1, Uhrf2, Unc119, Unkl, Usf3, Usp28,
Utp18, Utp3, Vamp4, Vasn, Vav2, Vcpip1, Veph1, Vps26a, Wdr26, Wdr43, Wee1, Wsb1, Xiap, Xpa, Xpo4, Xpot, Xylb, Ypel3, Zbtb38, Zbtb4, Zcrb1, Zdhhc23, Zeb2, Zfand2a, Zfp189,
Zfp213, Zfp277, Zfp385a, Zfp68, Zfp770, Zfp958l1, Zfpm1, Zftraf1, Zmynd8, Znrd2, Zranb2, Zswim7

Gene set: 9hr chlormezanone
